Set: gentamicin
Species: Homo sapiens
Database: Harmonizome dataset LINCS L1000 CMAP Chemical Perturbation Consensus Signatures
Set type: small molecule perturbation
Association: gene-small molecule associations by differential expression of gene following small molecule perturbation
Measurement: gene expression by L1000 assay

Increased expression (34):
CRYGB, CCDC71, TNFRSF13B, ZNF586, ZNF134, HMX1, TCF15, ZNF646, YIF1B, LINC02249, B9D2, PROZ, ETV7, ESRP2, DPF1, HDAC9, IGFALS, CCDC33, BBC3, MYL10, ELAVL3, HAO2, HMG20B, SNPH, MAP2K7,
IQCC, TLE6, MYOG, PROC, FAM182A, UNC93B1, EDA, NPEPL1, CLDN6

Decreased expression (13):
- LSM5 (LSM5 homolog, U6 small nuclear RNA and mRNA degradation associated)
- PRLR (prolactin receptor)
- SLC12A7 (solute carrier family 12 member 7)
- IARS2 (isoleucyl-tRNA synthetase 2, mitochondrial)
- EBF2 (EBF transcription factor 2)
- KCNC3 (potassium voltage-gated channel subfamily C member 3)
- ETS1 (ETS proto-oncogene 1, transcription factor)
- EPHB2 (EPH receptor B2)
- GPR35 (G protein-coupled receptor 35)
- SPOP (speckle type BTB/POZ protein)
- CCDC85C (coiled-coil domain containing 85C)
- ISOC1 (isochorismatase domain containing 1)
- MCTP1 (multiple C2 and transmembrane domain containing 1)
